# CPC005 A549 6H-pd 158780-10.0

Organism: Homo sapiens
Source: Enrichr library LINCS L1000 Chem Pert
Set type: genes differentially expressed after treatment with a drug or compound
Resource: https://clue.io/

Up-regulated or higher (97):
ANK2, APMAP, ARHGAP35, ARPC4, ASPN, ATP2B1, ATP2B2, ATP2C1, ATP6V1C1, AXIN1, BBS7, BCL7B, C5, C6orf62, CDC14B, CDK10, CHRNB1, CIB2, CLCNKB, CLPP, CROCCP3, CSN2, EPN2, ERC2, ERLIN1,
ETF1, FAM234B, FGF14, GNG5, H4C3, H4C4, HIGD1B, HLA-DRA, IFNA2, ITGA2B, MAP2K2, MEIS3P1, MIS18A, MT1G, MTMR7, MYDGF, NBR1, NCR3, NPM1, NQO2, NRG1, OPLAH, PLOD2, PLP1, PLS3,
PLSCR2, PLSCR4, PLVAP, PLXDC1, PLXNA1, PLXNB1, PODXL, POLR3F, POP5, PPP2R5D, PPP6R1, PTP4A2, RFPL2, RFX1, RIMS2, RITA1, RNASEH2A, RPL18, RPL31, SERPINB3, SIKE1, SLC22A1, SLC22A5, SLC29A1, SLC30A10,
SLC38A6, SLC38A7, SLC3A2, SNAPC3, SOD2, SPINK2, SPN, SPPL2B, SQLE, SRC, SRGN, SRPK3, SSTR3, TMEM230, TRPM3, ZNF821, ZNF839, ZNF84, ZNF91, ZNRF4, ZP2, ZRSR2

Down-regulated or lower (23):
RAD9A, ACOT7, KEAP1, GTF2E2, RAC2, SUB1, CUL4A, PIN1, CYP4F11, AURKA, CDH10, EIF4EBP1, KLHL20, ITGB3BP, IPO9, GM2A, FSD1, PPWD1, IGHM, CTSZ, TSPAN4, KIF14, FDFT1
